Organism: Homo sapiens
Source: Harmonizome dataset Tahoe Therapeutics Tahoe 100M Perturbation Atlas
Set type: drug perturbation
Association: gene-drug perturbation associations by differential expression of gene following drug perturbation
Measurement: gene expression by RNA-seq

Increased expression (100):
- ITGA2 (integrin subunit alpha 2)
- AKAP12 (A-kinase anchoring protein 12)
- SVIL (supervillin)
- KIAA1217 (KIAA1217)
- DCBLD2 (discoidin, CUB and LCCL domain containing 2)
- HIVEP2 (HIVEP zinc finger 2)
- GBE1 (1,4-alpha-glucan branching enzyme 1)
- ASPH (aspartate beta-hydroxylase)
- DTNA (dystrobrevin alpha)
- HSP90AB1 (heat shock protein 90 alpha family class B member 1)
- FAM107B (family with sequence similarity 107 member B)
- GMDS (GDP-mannose 4,6-dehydratase)
- PLCB1 (phospholipase C beta 1)
- HSPA5 (heat shock protein family A (Hsp70) member 5)
- MACF1 (microtubule actin crosslinking factor 1)
- PLOD2 (procollagen-lysine,2-oxoglutarate 5-dioxygenase 2)
- HSP90AA1 (heat shock protein 90 alpha family class A member 1)
- HSPD1 (heat shock protein family D (Hsp60) member 1)
- KYNU (kynureninase)
- GOLGA4 (golgin A4)
- CPED1 (cadherin like and PC-esterase domain containing 1)
- EIF3A (eukaryotic translation initiation factor 3 subunit A)
- PDLIM5 (PDZ and LIM domain 5)
- ERN1 (endoplasmic reticulum to nucleus signaling 1)
- ZEB1 (zinc finger E-box binding homeobox 1)
- ATP2B1 (ATPase plasma membrane Ca2+ transporting 1)
- UBR4 (ubiquitin protein ligase E3 component n-recognin 4)
- TRIO (trio Rho guanine nucleotide exchange factor)
- FRMD5 (FERM domain containing 5)
- RTN4 (reticulon 4)
- GFPT1 (glutamine--fructose-6-phosphate transaminase 1)
- SAMD4A (sterile alpha motif domain containing 4A)
- ITCH (itchy E3 ubiquitin protein ligase)
- CORO1C (coronin 1C)
- CCNY (cyclin Y)
- MAP1B (microtubule associated protein 1B)
- KIF1B (kinesin family member 1B)
- SPATS2L (spermatogenesis associated serine rich 2 like)
- RUNX1 (RUNX family transcription factor 1)
- SOX5 (SRY-box transcription factor 5)
- ASAP1 (ArfGAP with SH3 domain, ankyrin repeat and PH domain 1)
- AGAP1 (ArfGAP with GTPase domain, ankyrin repeat and PH domain 1)
- PDGFB (platelet derived growth factor subunit B)
- MTHFD1L (methylenetetrahydrofolate dehydrogenase (NADP+ dependent) 1 like)
- RAI14 (retinoic acid induced 14)
- EIF4G3 (eukaryotic translation initiation factor 4 gamma 3)
- P4HA1 (prolyl 4-hydroxylase subunit alpha 1)
- PPARD (peroxisome proliferator activated receptor delta)
- GLS2 (glutaminase 2)
- PMM2 (phosphomannomutase 2)
- ABAT (4-aminobutyrate aminotransferase)
- HSPH1 (heat shock protein family H (Hsp110) member 1)
- BCL2L1 (BCL2 like 1)
- DIAPH1 (diaphanous related formin 1)
- SLC41A2 (solute carrier family 41 member 2)
- WDR43 (WD repeat domain 43)
- RAB1A (RAB1A, member RAS oncogene family)
- CANX (calnexin)
- NRIP1 (nuclear receptor interacting protein 1)
- EIF2AK2 (eukaryotic translation initiation factor 2 alpha kinase 2)
- IBTK (inhibitor of Bruton tyrosine kinase)
- ANKRD11 (ankyrin repeat domain 11)
- SIPA1L1 (signal induced proliferation associated 1 like 1)
- MYO1B (myosin IB)
- RBM19 (RNA binding motif protein 19)
- CCDC88A (coiled-coil and HOOK domain protein 88A)
- TAF1D (TATA-box binding protein associated factor, RNA polymerase I subunit D)
- HSP90B1 (heat shock protein 90 beta family member 1)
- CLINT1 (clathrin interactor 1)
- NGLY1 (N-glycanase 1)
- FNIP1 (folliculin interacting protein 1)
- SYNE1 (spectrin repeat containing nuclear envelope protein 1)
- ERO1A (endoplasmic reticulum oxidoreductase 1 alpha)
- TOP1 (DNA topoisomerase I)
- IMMP2L (inner mitochondrial membrane peptidase subunit 2)
- SUPT3H (SPT3 homolog, SAGA and STAGA complex component)
- ANKRD1 (ankyrin repeat domain 1)
- SEC24A (SEC24 homolog A, COPII component)
- STRN3 (striatin 3)
- RBM25 (RNA binding motif protein 25)
- PITPNC1 (phosphatidylinositol transfer protein cytoplasmic 1)
- DENND5A (DENN domain containing 5A)
- AFF4 (ALF transcription elongation factor 4)
- DNAJC5 (DnaJ heat shock protein family (Hsp40) member C5)
- MKLN1 (muskelin 1)
- USP34 (ubiquitin specific peptidase 34)
- ABTB2 (ankyrin repeat and BTB domain containing 2)
- ARL15 (ARF like GTPase 15)
- GPHN (gephyrin)
- HNRNPA2B1 (heterogeneous nuclear ribonucleoprotein A2/B1)
- RASA2 (RAS p21 protein activator 2)
- DHRS2 (dehydrogenase/reductase 2)
- RAB10 (RAB10, member RAS oncogene family)
- GRB10 (growth factor receptor bound protein 10)
- P4HB (prolyl 4-hydroxylase subunit beta)
- BTAF1 (B-TFIID TATA-box binding protein associated factor 1)
- GNB1 (G protein subunit beta 1)
- JMJD1C (jumonji domain containing 1C)
- CPEB4 (cytoplasmic polyadenylation element binding protein 4)
- NFKB1 (nuclear factor kappa B subunit 1)

Decreased expression (100):
SLC38A2, SERPINA3, C3, APOA2, FN1, SERPINE1, SERPINA1, APOB, MAML2, RPL37A, MT2A, TIMP1, AHSG, RPL31, RERE, NDRG1, RPL35A, ITPR2, FTL, TRIM26, GAPDH, DLC1, APOE, FBF1, ROBO1,
AUH, RPS12, TMSB10, MAP4K4, PTTG1IP, RPL23, SCD, A2M, EML4, FOXN3, RPS24, TNRC6B, RPS19, VPS54, RPS8, PHF3, PCBP2, PEG3, DSPP, FNDC3B, RPL11, TPT1, MBNL2, TMEM123, EHBP1,
APOA1, RPS29, CPE, SORL1, ATP1A4, TF, GPC3, CAMK2N1, RPL5, NKD1, ZMYND8, AKAP9, EIF1, RPLP1, RPS27A, DOCK4, GNAS, RPS6, RB1CC1, ERRFI1, RPS21, PTPRN2, BNIP3L, RPL9, MTUS1,
SLC6A14, IGF1R, RALGAPA2, ROCK2, AHR, RPS14, LYZ, ZFHX3, ITIH2, RPL34, ZBTB20, ITGA1, MBNL3, FGD4, RPS23, RPL7A, FBXL20, TBL1XR1, CP, VEGFA, RBM39, ACSL4, RPS11, LCOR, PTBP3

Gene list: Abemaciclib_HepG2/C3A
Abemaciclib perturbation in HepG2/C3A cell line (Tahoe Therapeutics)
